CPC003 PC3 24H-cgk 733-10.0
Homo sapiens, Enrichr library LINCS L1000 Chem Pert

Set type: genes differentially expressed after treatment with a drug or compound
Resource: https://clue.io/

Up-regulated or higher (103):
- ADAM11 (ADAM metallopeptidase domain 11)
- ADCY2 (adenylate cyclase 2)
- ADH5 (alcohol dehydrogenase 5 (class III), chi polypeptide)
- AGPAT1 (1-acylglycerol-3-phosphate O-acyltransferase 1)
- AKR1C2 (aldo-keto reductase family 1 member C2)
- AKT1 (AKT serine/threonine kinase 1)
- AMHR2 (anti-Mullerian hormone receptor type 2)
- ANKRD12 (ankyrin repeat domain 12)
- ANP32A (acidic nuclear phosphoprotein 32 family member A)
- AP3S2 (adaptor related protein complex 3 subunit sigma 2)
- APEH (acylaminoacyl-peptide hydrolase)
- APOBR (apolipoprotein B receptor)
- APOE (apolipoprotein E)
- APOF (apolipoprotein F)
- ASCL3 (achaete-scute family bHLH transcription factor 3)
- ASRGL1 (asparaginase and isoaspartyl peptidase 1)
- ATP11A (ATPase phospholipid transporting 11A)
- AURKB (aurora kinase B)
- BAX (BCL2 associated X, apoptosis regulator)
- BCR (BCR activator of RhoGEF and GTPase)
- C11ORF48
- C2CD5 (C2 calcium dependent domain containing 5)
- C5 (complement C5)
- CA5BP1 (carbonic anhydrase 5B pseudogene 1)
- CASKIN2 (CASK interacting protein 2)
- CAV2 (caveolin 2)
- CAV3 (caveolin 3)
- CBLL1 (Cbl proto-oncogene like 1)
- CCDC144A (coiled-coil domain containing 144A)
- CCKAR (cholecystokinin A receptor)
- CCL25 (C-C motif chemokine ligand 25)
- CCNA2 (cyclin A2)
- CCND1 (cyclin D1)
- CCR6 (C-C motif chemokine receptor 6)
- CD4 (CD4 molecule)
- CD40 (CD40 molecule)
- CDH15 (cadherin 15)
- CDH3 (cadherin 3)
- CDHR1 (cadherin related family member 1)
- CDKN2A (cyclin dependent kinase inhibitor 2A)
- CDKN2D (cyclin dependent kinase inhibitor 2D)
- CEP76 (centrosomal protein 76)
- CEP97 (centrosomal protein 97)
- CFLAR (CASP8 and FADD like apoptosis regulator)
- COL1A1 (collagen type I alpha 1 chain)
- COL8A2 (collagen type VIII alpha 2 chain)
- CPA4 (carboxypeptidase A4)
- CPD (carboxypeptidase D)
- CRBN (cereblon)
- CREB1 (cAMP responsive element binding protein 1)
- CROCC (ciliary rootlet coiled-coil, rootletin)
- CYP2W1 (cytochrome P450 family 2 subfamily W member 1)
- DCAF10 (DDB1 and CUL4 associated factor 10)
- DNMT3L (DNA methyltransferase 3 like)
- DSC2 (desmocollin 2)
- DSE (dermatan sulfate epimerase)
- DSG1 (desmoglein 1)
- DTL (denticleless E3 ubiquitin protein ligase adapter)
- DUSP22 (dual specificity phosphatase 22)
- DYNC2LI1 (dynein cytoplasmic 2 light intermediate chain 1)
- EDA (ectodysplasin A)
- EHD1 (EH domain containing 1)
- EMC7 (ER membrane protein complex subunit 7)
- EPN2 (epsin 2)
- EPOR (erythropoietin receptor)
- ERLIN1 (ER lipid raft associated 1)
- FGF21 (fibroblast growth factor 21)
- FOXRED2 (FAD dependent oxidoreductase domain containing 2)
- GCFC2 (GC-rich sequence DNA-binding factor 2)
- GDI2 (GDP dissociation inhibitor 2)
- GREM2 (gremlin 2, DAN family BMP antagonist)
- GRID2 (glutamate ionotropic receptor delta type subunit 2)
- GTSE1 (G2 and S-phase expressed 1)
- H4C1 (H4 clustered histone 1)
- HSD17B11 (hydroxysteroid 17-beta dehydrogenase 11)
- IDH2 (isocitrate dehydrogenase (NADP(+)) 2)
- JUN (Jun proto-oncogene, AP-1 transcription factor subunit)
- KIF2C (kinesin family member 2C)
- LIMCH1 (LIM and calponin homology domains 1)
- LOXL1 (lysyl oxidase like 1)
- MAIP1 (matrix AAA peptidase interacting protein 1)
- MPC2 (mitochondrial pyruvate carrier 2)
- NMT1 (N-myristoyltransferase 1)
- PAX4 (paired box 4)
- PHKB (phosphorylase kinase regulatory subunit beta)
- PKP3 (plakophilin 3)
- PLCE1 (phospholipase C epsilon 1)
- PMM2 (phosphomannomutase 2)
- POLD4 (DNA polymerase delta 4, accessory subunit)
- POLE2 (DNA polymerase epsilon 2, accessory subunit)
- PRKAG2 (protein kinase AMP-activated non-catalytic subunit gamma 2)
- PTK2B (protein tyrosine kinase 2 beta)
- RBM15B (RNA binding motif protein 15B)
- RPA2 (replication protein A2)
- RRP8 (ribosomal RNA processing 8)
- SDHAF3 (succinate dehydrogenase complex assembly factor 3)
- SMC1A (structural maintenance of chromosomes 1A)
- SNCA (synuclein alpha)
- TNFAIP8 (TNF alpha induced protein 8)
- TP53 (tumor protein p53)
- TRAPPC3 (trafficking protein particle complex subunit 3)
- UBQLN2 (ubiquilin 2)
- UNC93B1 (unc-93B1 regulator of TLR signaling)

Down-regulated or lower (139):
- ACTB (actin beta)
- ACTR5 (actin related protein 5)
- ADAM5 (ADAM metallopeptidase domain 5 (pseudogene))
- ADCY1 (adenylate cyclase 1)
- ADGRA2 (adhesion G protein-coupled receptor A2)
- ADGRE3 (adhesion G protein-coupled receptor E3)
- ADRB2 (adrenoceptor beta 2)
- AGGF1 (angiogenic factor with G-patch and FHA domains 1)
- AGK (acylglycerol kinase)
- ALAD (aminolevulinate dehydratase)
- ALOX12 (arachidonate 12-lipoxygenase, 12S type)
- ALOX12B (arachidonate 12-lipoxygenase, 12R type)
- AMD1 (adenosylmethionine decarboxylase 1)
- AMH (anti-Mullerian hormone)
- ANKHD1 (ankyrin repeat and KH domain containing 1)
- ANKLE2 (ankyrin repeat and LEM domain containing 2)
- ANKRA2 (ankyrin repeat family A member 2)
- ANKRD12 (ankyrin repeat domain 12)
- ANKRD36BP2 (ankyrin repeat domain 36B pseudogene 2)
- ANO10 (anoctamin 10)
- ANXA5 (annexin A5)
- AP4S1 (adaptor related protein complex 4 subunit sigma 1)
- APAF1 (apoptotic peptidase activating factor 1)
- APPBP2 (amyloid beta precursor protein binding protein 2)
- ARL1 (ARF like GTPase 1)
- ASB1 (ankyrin repeat and SOCS box containing 1)
- ASNS (asparagine synthetase (glutamine-hydrolyzing))
- ASTN1 (astrotactin 1)
- ATP5MJ (ATP synthase membrane subunit j)
- ATP8B4 (ATPase phospholipid transporting 8B4 (putative))
- AURKA (aurora kinase A)
- BCAR3 (BCAR3 adaptor protein, NSP family member)
- BCL2 (BCL2 apoptosis regulator)
- BCL6 (BCL6 transcription repressor)
- BTN3A1 (butyrophilin subfamily 3 member A1)
- C7 (complement C7)
- CACNG2 (calcium voltage-gated channel auxiliary subunit gamma 2)
- CAPNS1 (calpain small subunit 1)
- CAPRIN1 (cell cycle associated protein 1)
- CASK (calcium/calmodulin dependent serine protein kinase)
- CCNK (cyclin K)
- CD24 (CD24 molecule)
- CD47 (CD47 molecule)
- CD84 (CD84 molecule)
- CD86 (CD86 molecule)
- CDC16 (cell division cycle 16)
- CDH18 (cadherin 18)
- CDHR5 (cadherin related family member 5)
- CDKL5 (cyclin dependent kinase like 5)
- CENPA (centromere protein A)
- CEP85 (centrosomal protein 85)
- CES3 (carboxylesterase 3)
- CETP (cholesteryl ester transfer protein)
- CFLAR (CASP8 and FADD like apoptosis regulator)
- CHST3 (carbohydrate sulfotransferase 3)
- CLEC5A (C-type lectin domain containing 5A)
- CNIH1 (cornichon family member 1)
- CNOT4 (CCR4-NOT transcription complex subunit 4)
- CNTLN (centlein)
- COBLL1 (cordon-bleu WH2 repeat protein like 1)
- COL5A1 (collagen type V alpha 1 chain)
- COX5B (cytochrome c oxidase subunit 5B)
- COX6A1 (cytochrome c oxidase subunit 6A1)
- CR2 (complement C3d receptor 2)
- CRISP3 (cysteine rich secretory protein 3)
- CRK (CRK proto-oncogene, adaptor protein)
- CYP2C9 (cytochrome P450 family 2 subfamily C member 9)
- DAXX (death domain associated protein)
- DBN1 (drebrin 1)
- DCAKD (dephospho-CoA kinase domain containing)
- DDX27 (DEAD-box helicase 27)
- DEGS1 (delta 4-desaturase, sphingolipid 1)
- DLX4 (distal-less homeobox 4)
- DNAJC1 (DnaJ heat shock protein family (Hsp40) member C1)
- DPF2 (double PHD fingers 2)
- DSCC1 (DNA replication and sister chromatid cohesion 1)
- DSN1 (DSN1 component of MIS12 kinetochore complex)
- DTNB (dystrobrevin beta)
- DUSP3 (dual specificity phosphatase 3)
- EED (embryonic ectoderm development)
- EGFL6 (EGF like domain multiple 6)
- EGFR (epidermal growth factor receptor)
- ELMO1 (engulfment and cell motility 1)
- ENOPH1 (enolase-phosphatase 1)
- FERMT2 (FERM domain containing kindlin 2)
- FGFR2 (fibroblast growth factor receptor 2)
- FLJ11292
- FN1 (fibronectin 1)
- FOLH1 (folate hydrolase 1)
- FRAT1 (FRAT regulator of Wnt signaling pathway 1)
- FRAT2 (FRAT regulator of Wnt signaling pathway 2)
- FUBP1 (far upstream element binding protein 1)
- FXYD3 (FXYD domain containing ion transport regulator 3)
- GABRG2 (gamma-aminobutyric acid type A receptor subunit gamma2)
- GAS7 (growth arrest specific 7)
- GFI1B (growth factor independent 1B transcriptional repressor)
- GMIP (GEM interacting protein)
- GNAS (GNAS complex locus)
- GPX7 (glutathione peroxidase 7)
- GTF2A1 (general transcription factor IIA subunit 1)
- GUCY1A2 (guanylate cyclase 1 soluble subunit alpha 2)
- H2AC4 (H2A clustered histone 4)
- H2AC6 (H2A clustered histone 6)
- H2AC8 (H2A clustered histone 8)
- H2AZ2 (H2A.Z variant histone 2)
- HAUS7 (HAUS augmin like complex subunit 7)
- HMGCS1 (3-hydroxy-3-methylglutaryl-CoA synthase 1)
- HPCA (hippocalcin)
- HROB (homologous recombination factor with OB-fold)
- IDH2 (isocitrate dehydrogenase (NADP(+)) 2)
- IFT81 (intraflagellar transport 81)
- IKBKE (inhibitor of nuclear factor kappa B kinase subunit epsilon)
- IL1R1 (interleukin 1 receptor type 1)
- KIAA0509
- KIF14 (kinesin family member 14)
- LINC00652 (long independently transcribed non-coding RNA 652)
- LINC01565 (long independently transcribed non-coding RNA 1565)
- LRRC41 (leucine rich repeat containing 41)
- LSR (lipolysis stimulated lipoprotein receptor)
- LYRM1 (LYR motif containing 1)
- MAP3K12 (mitogen-activated protein kinase kinase kinase 12)
- MYL9 (myosin light chain 9)
- NRCAM (neuronal cell adhesion molecule)
- NTRK2 (neurotrophic receptor tyrosine kinase 2)
- OXCT1 (3-oxoacid CoA-transferase 1)
- PAFAH1B3 (platelet activating factor acetylhydrolase 1b catalytic subunit 3)
- PPBP (pro-platelet basic protein)
- PRKACA (protein kinase cAMP-activated catalytic subunit alpha)
- PRKCD (protein kinase C delta)
- PSD4 (pleckstrin and Sec7 domain containing 4)
- PTPRC (protein tyrosine phosphatase receptor type C)
- RPL39L (ribosomal protein L39 like)
- RREB1 (ras responsive element binding protein 1)
- SERPINA6 (serpin family A member 6)
- STAT5B (signal transducer and activator of transcription 5B)
- TNIP1 (TNFAIP3 interacting protein 1)
- TRAM2 (translocation associated membrane protein 2)
- WASF3 (WASP family member 3)
- ZC2HC1C (zinc finger C2HC-type containing 1C)
